# CRCGN010_HEPG2_24H:H09

Organism: Homo sapiens
Source: Harmonizome dataset Carcinogenome Chemical Perturbation Carcinogenicity Signatures
Set type: small molecule perturbation
Association: gene-small molecule perturbation associations by differential expression of gene following small molecule perturbation
Measurement: gene expression by L1000 assay

triclosan 10.0 um perturbation at 24 h in HEPG2 (Carcinogenome)

Increased expression (25):
- PPARG (peroxisome proliferator activated receptor gamma)
- MAP7 (microtubule associated protein 7)
- CNPY3 (canopy FGF signaling regulator 3)
- PNKP (polynucleotide kinase 3'-phosphatase)
- CBR3 (carbonyl reductase 3)
- NOSIP (nitric oxide synthase interacting protein)
- HMOX1 (heme oxygenase 1)
- NOTCH1 (notch receptor 1)
- CLPX (caseinolytic mitochondrial matrix peptidase chaperone subunit X)
- STIMATE (STIM activating enhancer)
- DNAJB2 (DnaJ heat shock protein family (Hsp40) member B2)
- ABCC5 (ATP binding cassette subfamily C member 5)
- GSTZ1 (glutathione S-transferase zeta 1)
- RXYLT1 (ribitol xylosyltransferase 1)
- RRAGA (Ras related GTP binding A)
- MYLK (myosin light chain kinase)
- PLSCR1 (phospholipid scramblase 1)
- NUDT9 (nudix hydrolase 9)
- MCM3 (minichromosome maintenance complex component 3)
- AVEN (apoptosis and caspase activation inhibitor)
- CCNF (cyclin F)
- SLC27A3 (solute carrier family 27 member 3)
- BAZ2B (bromodomain adjacent to zinc finger domain 2B)
- HSPA8 (heat shock protein family A (Hsp70) member 8)
- UGDH (UDP-glucose 6-dehydrogenase)

Decreased expression (38):
- ST6GALNAC2 (ST6 N-acetylgalactosaminide alpha-2,6-sialyltransferase 2)
- LDHD (lactate dehydrogenase D)
- CCDC86 (coiled-coil domain containing 86)
- OXA1L (OXA1L mitochondrial inner membrane insertase)
- CASP7 (caspase 7)
- DNAJA3 (DnaJ heat shock protein family (Hsp40) member A3)
- CCNB2 (cyclin B2)
- RNF167 (ring finger protein 167)
- CDC25B (cell division cycle 25B)
- PCNA (proliferating cell nuclear antigen)
- PLEKHJ1 (pleckstrin homology domain containing J1)
- NUP85 (nucleoporin 85)
- FAIM (Fas apoptotic inhibitory molecule)
- RFC2 (replication factor C subunit 2)
- ALAS1 (5'-aminolevulinate synthase 1)
- HMGCR (3-hydroxy-3-methylglutaryl-CoA reductase)
- HSD17B11 (hydroxysteroid 17-beta dehydrogenase 11)
- FBXL12 (F-box and leucine rich repeat protein 12)
- HERPUD1 (homocysteine inducible ER protein with ubiquitin like domain 1)
- IDH1 (isocitrate dehydrogenase (NADP(+)) 1)
- HMGCS1 (3-hydroxy-3-methylglutaryl-CoA synthase 1)
- PEG10 (paternally expressed 10)
- FASTKD5 (FASTK mitochondrial RNA regulator 5)
- MAP4K4 (mitogen-activated protein kinase kinase kinase kinase 4)
- DSG2 (desmoglein 2)
- SPAG4 (sperm associated antigen 4)
- PECR (peroxisomal trans-2-enoyl-CoA reductase)
- TCTN1 (tectonic family member 1)
- KCTD2 (potassium channel tetramerization domain containing 2)
- NHERF1 (NHERF family PDZ scaffold protein 1)
- SLC7A5 (solute carrier family 7 member 5)
- PSMD12 (proteasome 26S subunit, non-ATPase 12)
- IARS2 (isoleucyl-tRNA synthetase 2, mitochondrial)
- SLC22A14 (solute carrier family 22 member 14)
- SMG8 (SMG8 nonsense mediated mRNA decay factor)
- TCERG1 (transcription elongation regulator 1)
- SEPHS2 (selenophosphate synthetase 2)
- SCARA3 (scavenger receptor class A member 3)
